# TOMM34

Organism: Homo sapiens
Source: CM4AI KOLF21J CRISPRi Gene Perturbation Atlas, Harmonizome

Up-regulated genes (232):
ABCD2, ACER1, ACKR3, ADAT3, ADH1B, ADSS1, AKR1C2, AKR7L, ALOXE3, ANXA13, APOBEC4, APOC4, ARL5C, ASB6, BOD1, BOD1L1, C1GALT1C1L, C22orf31, C2orf78, C3AR1, C5, C6orf163, C9orf57, CA3, CARD6,
CCDC154, CCDC197, CCL1, CCL25, CCNA1, CCNC, CCR4, CCZ1B, CD27, CDADC1, CES3, CES4A, CFAP276, CFI, CHIT1, CHRDL2, CIMAP1D, CLDN22, CLEC4C, CMC4, CNGB1, COL17A1, COL20A1, CRHBP, CRX,
CT55, CXorf58, DLX3, DMRTB1, DNAH8, DNAJB9, DRC1, EBP, ECM1, EDN2, ELF1, EPB42, ERAS, ERVV-2, EVPLL, F13B, FAM209B, FIZ1, FOXD4L5, FOXP3, FRMPD1, FZD1, GBA3, GIMAP2, GJB2,
GK, GK3, GMNC, GNG13, GPR85, GREP1, H1-8, H2BC1, H2BC3, H4C15, HABP4, HBG2, HELT, HEPHL1, HGSNAT, HLA-DQA1, HTR3E, HUS1B, HYAL4, ICAM4, IFIT1B, IL17B, IMPG1, INHBB, INPP5J,
ITIH6, JUNB, KCNA5, KCNA6, KCNK15, KCNK4, KHDC3L, KLHL41, KRT17, LKAAEAR1, LOC124906010, LRRC2, LY86, LY96, MAB21L1, MAPKAPK2, MC5R, MDH1B, MEIS1, MNX1, MPP4, MRPS24, MSANTD1, MYL10, NADSYN1,
NAT9, NCOA5, NDUFB2, NFILZ, NKIRAS2, NKX3-2, NOTCH2NLB, NPFFR1, NR4A3, NR5A1, OLIG2, OR13A1, OR2A1, OR2T12, OR52H1, OR5BS1, OTOP1, PADI1, PAG1, PARP15, PCDHAC1, PDC, PDK4, PF4V1, PGA5,
PGBD5, PHLDB3, PIK3CB, PIM2, PIP4P1, PITPNM1, PLGLB2, PLVAP, PMF1, PON3, POU1F1, PPIP5K1, PPP1R3E, PRG2, PSD2, PTGIR, PTPN22, PVALB, PXT1, RASA4, RASSF1, RBM42, RIMBP2, RND1, RNF222,
RORC, RXRG, S100A12, S100A5, SAG, SBK3, SCAPER, SCGN, SCN2B, SERINC4, SHLD1, SLAMF7, SLC15A2, SLC16A6, SLC17A8, SLC22A9, SLC34A1, SLC8B1, SMPD3, SP6, SPATA4, SPINK13, STAB1, SYK, TBC1D15,
TBX3, TBXT, TCN1, TEKTL1, TEX19, TIGIT, TMEM94, TMPRSS13, TOMM70, TPSB2, TPSD1, TRIM55, TSSK4, TTC23L, UBC, UBE2D3, UGT1A6, VIT, VSIR, VSNL1, VTCN1, VXN, WARS1, WDR20, WFDC1,
WFDC9, WNT8B, ZDHHC13, ZMYND19, ZNF45, ZNF99, ZSWIM1
